CPC006 HEPG2 6H-BRD-K25737009-40.0
Homo sapiens, Enrichr library LINCS L1000 Chem Pert

Set type: genes differentially expressed after treatment with a drug or compound
Resource: https://clue.io/

Up-regulated or higher (54):
- MAP2K7 (mitogen-activated protein kinase kinase 7)
- NOX4 (NADPH oxidase 4)
- ITIH4 (inter-alpha-trypsin inhibitor heavy chain 4)
- ESR1 (estrogen receptor 1)
- DHRS7 (dehydrogenase/reductase 7)
- NRXN2 (neurexin 2)
- SRCAP (Snf2 related CREBBP activator protein)
- CNTNAP2 (contactin associated protein 2)
- LIG3 (DNA ligase 3)
- ABR (ABR activator of RhoGEF and GTPase)
- C11orf71 (chromosome 11 open reading frame 71)
- XBP1 (X-box binding protein 1)
- BSPRY (B-box and SPRY domain containing)
- ARSD (arylsulfatase D)
- TBC1D31 (TBC1 domain family member 31)
- CYLD (CYLD lysine 63 deubiquitinase)
- IL16 (interleukin 16)
- UTP14A (UTP14A small subunit processome component)
- LMO4 (LIM domain only 4)
- AAGAB (alpha and gamma adaptin binding protein)
- NR0B1 (nuclear receptor subfamily 0 group B member 1)
- AKAP13 (A-kinase anchoring protein 13)
- NBR1 (NBR1 autophagy cargo receptor)
- CUL9 (cullin 9)
- TRPM3 (transient receptor potential cation channel subfamily M member 3)
- CCDC92 (coiled-coil domain containing 92)
- ITGB1BP1 (integrin subunit beta 1 binding protein 1)
- KLHL26 (kelch like family member 26)
- NR0B2 (nuclear receptor subfamily 0 group B member 2)
- ZNF862 (zinc finger protein 862)
- ADRA1A (adrenoceptor alpha 1A)
- CD52 (CD52 molecule)
- ITGB6 (integrin subunit beta 6)
- PTPN21 (protein tyrosine phosphatase non-receptor type 21)
- TAF1A (TATA-box binding protein associated factor, RNA polymerase I subunit A)
- ADD3 (adducin 3)
- HSPH1 (heat shock protein family H (Hsp110) member 1)
- DICER1 (dicer 1, ribonuclease III)
- DPYSL3 (dihydropyrimidinase like 3)
- BIRC3 (baculoviral IAP repeat containing 3)
- RAD50 (RAD50 double strand break repair protein)
- TOR1AIP1 (torsin 1A interacting protein 1)
- COMMD8 (COMM domain containing 8)
- SLC35A1 (solute carrier family 35 member A1)
- HSP90B1 (heat shock protein 90 beta family member 1)
- NREP (neuronal regeneration related protein)
- ITGB5 (integrin subunit beta 5)
- FAH (fumarylacetoacetate hydrolase)
- PRX (periaxin)
- MLNR (motilin receptor)
- GYG2 (glycogenin 2)
- CCND2 (cyclin D2)
- PRPF18 (pre-mRNA processing factor 18)
- C5 (complement C5)

Down-regulated or lower (28):
RFX5, SMC4, SCRN1, CACYBP, CACNB1, CEACAM8, ARTN, CNTLN, HAGH, NENF, TIMM17B, DR1, MYBL2, ADAMTS8, DPYSL4, CD8B, CHD9, DENR, CDKN1C, ERG, DRD1, GNG5, EXOSC5, URI1, PLEKHH3,
FCMR, ILK, NALF2
